NDUFB5
Homo sapiens, CM4AI KOLF21J CRISPRi Gene Perturbation Atlas, Harmonizome

Up-regulated genes (284):
A1CF, ABCA13, ABLIM3, ACE2, ACSL5, ACTL8, ACTR8, ADH1A, AGAP1, AGBL1, AGR3, AGXT2, AIG1, AJUBA, ALX4, AMH, ANHX, AP1S1, APOD, AQR, ARC, ARHGEF37, ARSF, ASB12, ASGR2,
ATOH1, ATP6V0C, ATP6V1E2, BAMBI, BET1, BHLHA15, C10orf105, C1orf105, CABP4, CACNB4, CACNG6, CAMK1G, CAPN2, CC2D2A, CCDC27, CCNE2, CD1C, CD22, CD34, CD46, CD8A, CDC20B, CEND1, CHAD, CHCHD1,
CHRND, CIMIP6, CIMIP7, CISH, CLDN2, CMAS, CNGA3, CTAGE9, CYP26C1, CYP3A4, CYP4F12, DBH, DBNL, DCAF13, DCAF17, DCTN6, DDX46, DDX53, DGCR6, DHRS9, DKK2, DLK2, DLX5, DMRT1, DMRTC1B,
DRC5, DUSP29, DYM, EGR2, EIF3CL, EIF3F, ERV3-1-ZNF117, ESYT2, ETV5, EVPL, EXTL1, FAM167A, FAM186B, FAM228A, FAM240C, FAS, FASTKD3, FBXL8, FGF6, FNDC7, FOXP2, FOXS1, FUT5, FYB1, GART,
GCSAML, GDAP1, GDNF, GFI1, GFI1B, GJD2, GOLGA5, GOLGA6B, GPR12, GPR83, GPSM1, GPT2, GTF2IRD1, HARS1, HCRTR2, HHATL, HMGB2, HNRNPA3, HNRNPK, HSH2D, HTR1B, IBA57, IGFL3, IL33, IRAG1,
ISL1, ITGA10, ITGA8, ITGB7, KCNA3, KCNE2, KIF4B, KLF7, KRT222, LDHB, LGALS4, LHFPL7, LMX1B, LRAT, LRG1, LTBP2, LY6K, MAG, MAGEA2B, MAP3K3, MBTPS1, MEIKIN, MFNG, MIA, MORC1,
MR1, MRPL32, MRPS18B, MSR1, MUC17, MYBPC3, NANOG, NAT16, NEK3, NFAM1, NFATC2IP, NIPAL4, NKAPL, NOX1, NPAP1, NPAS4, NPC1L1, NPPB, NPPC, NR1H4, NR4A3, NUDT10, NUTM2A, OBSL1, OCM2,
OLAH, OR52E5, ORM2, OTOG, OXER1, P2RY2, PABPC1L2B, PAWR, PAX9, PDE6A, PDE8B, PDZRN4, PECAM1, PENK, PLEK2, PLEKHG4, PLN, PNLDC1, PPM1J, PPP1R3A, PPP2R2A, PRDM9, PRG4, PROZ, PRR7,
PRSS33, PRSS38, PSMA8, PTGDR2, QRFP, RFX6, RGPD5, RGS7, RNF32, ROPN1, RPL12, RPL36A, RPL7A, RPS18, RPS20, RS1, RTP4, S100A1, SCG2, SERINC4, SERPIND1, SFXN2, SHE, SLC13A1, SLC17A6,
SLC25A3, SLC25A43, SLC2A2, SLC2A9, SLC30A4, SLC39A13, SLC51B, SLC68A1, SLC6A2, SLFN11, SLITRK4, SMC3, SMPX, SMURF2, SND1, SOWAHB, SPAM1, SPATA31G1, SPDEF, SPEM2, SPINK7, STMN3, STOML3, SULT1A2, SULT2A1,
SVOP, TAB2, TBC1D4, TBX2, TCF23, TEKTIP1, TEX46, TEX52, TGM2, TMC2, TNFSF10, TOP1, TREH, TRPA1, TRPM5, TTBK1, TWF2, ULBP3, UROS, USP53, UXT, VCX3A, VSX1, VWA7, VWF,
WDR17, WDR33, XK, YBX3, ZNF132, ZNF436, ZNF611, ZNF750, ZNF835
